Organism: Homo sapiens
Source: Enrichr library LINCS L1000 Chem Pert Consensus Sigs
Set type: genes differentially expressed after treatment with a drug or compound
Resource: https://maayanlab.cloud/sigcom-lincs/#/Download

Up-regulated or higher (249):
ACSL5 ADAM28 ADCY1 ADGRG2 ADGRG6 AFP AKAP11 ALDH18A1 ALDH5A1 ALDH7A1 AMIGO2 ANKRD28 ANXA5 APOA1 APOC1 APOD AREG ARHGEF12 ASCC3 ATIC ATM ATMIN ATP8A1 ATXN1 AUTS2
BAG2 BASP1 BHLHE41 C3 C4BPB CA2 CAD CADM1 CAMK2N1 CASP8 CCL5 CCN5 CCT2 CD2 CDK17 CDK4 CHD7 CHL1 CISH CLEC2B CLIC3 CLIC5 COBL COL1A1 COL3A1
COL5A1 COL5A2 COLEC12 CSGALNACT1 CXCL11 CYP1B1 DACH1 DAPK1 DCK DCN DHRS2 DOCK4 DONSON DPP4 DPYSL3 DST DTX4 ECPAS EEF1E1 F5 FANCL FAP FBLN5 FBN1 FCER1A
FGFR3 FGG FKBP11 FOLR1 FTO FUS FUT8 FZD6 GAS1 GAS7 GBP1 GMDS GNLY GPR171 GREB1 GZMA GZMB GZMH GZMK HOMER1 HOPX ICAM3 ID1 ID3 IL1R1
IL27RA IL2RB IMPDH2 IQGAP2 IRS1 ITK ITPR3 JADE2 KAT2B KRT18 KRT8 KYNU LGALS3 LIF LOX LRBA LRIG1 LUM LXN LY75 LYZ MAF MALT1 MAP3K5 MAP4K3
MAP4K5 MAP7 MAPK1IP1L MDFIC MDN1 METAP2 MICAL2 MOCOS MRPL15 MRPL42 MXRA5 MYBL1 MYC MYH10 MYO5C NF2 NFYB NOLC1 NOP56 NOTCH2 NUDT4 NUP160 NUP62 OLR1 ORM1
OTUD4 P2RY14 PAICS PBX1 PCLAF PCNA PDGFRA PDLIM2 PFAS PHACTR2 PKP2 PLA2G2A PLAAT3 PLPP2 PLXNC1 PON2 POSTN PPA1 PPBP PPIF PPM1H PPRC1 PRELID3B PRKD3 PRP4K
PRRC2C PRRX1 PSMG1 PTPRC QKI RAB15 RAB22A RAD23B RASSF2 RBM26 REEP5 RELN RHOF ROCK2 RRM2 RRS1 S100A10 SCUBE2 SEMA3C SEMA5A SET SIGMAR1 SLC16A1 SLC1A3 SLC20A1
SLC23A2 SLC2A10 SLC36A1 SLC37A1 SLC39A8 SLITRK5 SMAD3 SMS SNCA SNRPF SNX10 SPINK1 SPOCK1 SPOCK2 SPON1 SPON2 STX16 SUCLG2 TARP TATDN2 TDO2 TFPI2 TFRC TGFBI TM4SF1
TMEM109 TMPRSS2 TNXB TPD52 TPM2 TRIM14 TSEN2 TUBB2A UBR7 VANGL1 VPS13B WFS1 WIPF1 WT1 WWOX WWP1 WWTR1 XPO7 ZCCHC14 ZCCHC24 ZEB1 ZFPM2 ZIC1 ZWINT

Down-regulated or lower (244):
ACAT2, AGTR1, AKAP8L, AKIRIN1, APOLD1, ARHGEF28, ARMCX1, ARMCX3, ASCL1, ASNS, ATF3, ATF4, ATP10D, BCKDHA, BEX1, BNIP3L, BRD2, BTG1, C7, CALML3, CANX, CCND1, CCNG2, CD164, CDC42EP3,
CDK5RAP3, CDKN1A, CEACAM1, CEACAM6, CEACAM7, CHAC1, CHGB, CHODL, CLCA2, CNPY3, COG2, COX7A1, CSRP2, CSTA, CSTB, CTH, CYP17A1, DCAF16, DDIT3, DDIT4, DEPP1, DHCR7, DLK1, DLX2, DNAJB6,
DNAJB9, DPM3, DSC3, DSG3, DUSP4, EBP, ECHDC3, EIF4EBP1, ENPP2, ETV5, EXT1, EYA1, FADS2, FAM117A, FAR2, FBN2, FDPS, FIG4, FMO2, FOXO3, FOXO4, FRY, FXYD2, GABRP, GADD45A,
GAL, GEM, GLTP, GOLGA2, GSTA1, GSTA4, GSTP1, GTF2H3, GUK1, HBP1, HDAC9, HERPUD1, HILPDA, HLA-C, HLA-DQA1, HMGCR, HMGCS1, HP1BP3, HS3ST2, HSPB1, HYOU1, IDI1, IER2, IFI6, IFIT3,
IGFBP2, INSIG1, INSM1, ISL1, JUN, JUND, JUP, KCNE4, KCNJ2, KCNK3, KCNS3, KDM3A, KLF2, KLHL21, KLHL24, KLK5, KRAS, KRT14, KRT15, KRT16, KRT34, KRT5, KRT6A, LDLR, LIPG,
LSS, LY6E, LYRM2, MAGI2, MAGT1, MAL, MBOAT7, MGP, MICAL1, MMP1, MMP10, MSMO1, MSRA, MT1M, MTHFD2, MUC4, MXI1, MYLK, NBPF10, NDRG1, NDRG4, NEFM, NFE2L1, NOL3, NPY1R,
NRIP3, NSDHL, NTRK2, NTS, NUCB1, NUDT11, NUPR1, OPHN1, P4HB, PCK1, PCK2, PCSK1, PHGDH, PIK3R3, PIR, PLAT, PLD3, PNRC1, PPP1R15A, PPP1R3C, PRR11, PRRC1, PRUNE2, PSAP, PSMB3,
PTGS2, PTN, PTPN1, RABAC1, RAC2, RASSF4, RGS4, RGS5, RHCG, RHOB, RND3, RRAGD, RRAS, S100A14, S100A9, SAT1, SCD, SCD5, SFRP1, SHOX2, SIGLEC15, SLC1A4, SLC2A6, SNX11, SPINT2,
SPRR2B, SPRR3, SPRY2, SPRY4, STAC, STAT3, STC1, STK38L, SYBU, TAX1BP1, TCF7L1, TCN1, TENT5A, THSD7A, TNFSF10, TNNT1, TP63, TRIB2, TSC22D3, TUBA1A, TXNIP, UBXN7, UCHL1, UGCG, VASP,
VEGFA, VGLL4, VNN1, VPS28, WASL, WIPI2, XPNPEP3, YIPF5, YPEL5, ZBTB18, ZBTB24, ZFP36, ZKSCAN1, ZMAT3, ZNF124, ZNF264, ZNF394, ZNF430, ZNF652

Set: ACDPP
